Organism: Homo sapiens
Source: Harmonizome dataset NIBR DRUG-seq U2OS MoA Box Gene Expression Profiles
Set type: drug perturbation
Association: gene-drug perturbation associations by differential expression of gene following drug perturbation
Measurement: gene expression by RNA-seq

Increased expression (1):
- IQUB (IQ motif and ubiquitin domain containing)

Decreased expression (1):
CCNF

Gene set: CB-10-YX20_0.01uM
Dose=0.01uM, 2-(2-Phenylethenyl)-4-(pyridin-3-ylmethylidene)-4,5-dihydro-1,3-oxazol-5-one, DAPK1/3 inhibitor targeting DAPK1 (Novartis, 2360773)
Link: https://pubchem.ncbi.nlm.nih.gov/compound/2360773
